Organism: Homo sapiens
Source: Harmonizome dataset CMAP Signatures of Differentially Expressed Genes for Small Molecules
Set type: small molecule perturbation
Association: gene-small molecule associations by differential expression of gene following small molecule perturbation
Measurement: gene expression by microarray

Increased expression (99):
- AKR1C1 (aldo-keto reductase family 1 member C1)
- AKR1C2 (aldo-keto reductase family 1 member C2)
- AKR1C3 (aldo-keto reductase family 1 member C3)
- ALDH1B1 (aldehyde dehydrogenase 1 family member B1)
- APBB2 (amyloid beta precursor protein binding family B member 2)
- ARL4C (ARF like GTPase 4C)
- ATAD5 (ATPase family AAA domain containing 5)
- BCORL1 (BCL6 corepressor like 1)
- CACNA1D (calcium voltage-gated channel subunit alpha1 D)
- CACYBP (calcyclin binding protein)
- CCDC198 (coiled-coil domain containing 198)
- CCNJL (cyclin J like)
- CFLAR (CASP8 and FADD like apoptosis regulator)
- CSNK1G1 (casein kinase 1 gamma 1)
- CYP1A1 (cytochrome P450 family 1 subfamily A member 1)
- CYP1A2 (cytochrome P450 family 1 subfamily A member 2)
- CYP1B1 (cytochrome P450 family 1 subfamily B member 1)
- DEGS1 (delta 4-desaturase, sphingolipid 1)
- DIAPH1 (diaphanous related formin 1)
- DMWD (DM1 locus, WD repeat containing)
- DOK1 (docking protein 1)
- DPYSL4 (dihydropyrimidinase like 4)
- DYSF (dysferlin)
- ELP1 (elongator acetyltransferase complex subunit 1)
- FANCC (FA complementation group C)
- FAS (Fas cell surface death receptor)
- FBXO2 (F-box protein 2)
- FGF23 (fibroblast growth factor 23)
- FOXJ3 (forkhead box J3)
- GCLM (glutamate-cysteine ligase modifier subunit)
- GLI3 (GLI family zinc finger 3)
- GNAZ (G protein subunit alpha z)
- HERC6 (HECT and RLD domain containing E3 ubiquitin protein ligase family member 6)
- HIRA (histone cell cycle regulator)
- HLCS (holocarboxylase synthetase)
- HMOX1 (heme oxygenase 1)
- HNRNPL (heterogeneous nuclear ribonucleoprotein L)
- ID3 (inhibitor of DNA binding 3)
- ITGB5 (integrin subunit beta 5)
- KLHL2 (kelch like family member 2)
- KRT13 (keratin 13)
- LIMCH1 (LIM and calponin homology domains 1)
- LIN7A (lin-7 cell polarity scaffold A)
- MAP3K1 (mitogen-activated protein kinase kinase kinase 1)
- MTCL1 (microtubule crosslinking factor 1)
- NAAA (N-acylethanolamine acid amidase)
- NAGPA (N-acetylglucosamine-1-phosphodiester alpha-N-acetylglucosaminidase)
- NCAM2 (neural cell adhesion molecule 2)
- NDRG1 (N-myc downstream regulated 1)
- NDUFAF7 (NADH:ubiquinone oxidoreductase complex assembly factor 7)
- NEBL (nebulette)
- NUP50 (nucleoporin 50)
- OSGIN1 (oxidative stress induced growth inhibitor 1)
- PATJ (PATJ crumbs cell polarity complex component)
- PBX2 (PBX homeobox 2)
- PCGF2 (polycomb group ring finger 2)
- PIK3CD (phosphatidylinositol-4,5-bisphosphate 3-kinase catalytic subunit delta)
- PIN4 (peptidylprolyl cis/trans isomerase, NIMA-interacting 4)
- PLK4 (polo like kinase 4)
- POLD2 (DNA polymerase delta 2, accessory subunit)
- PRKDC (protein kinase, DNA-activated, catalytic subunit)
- PSD4 (pleckstrin and Sec7 domain containing 4)
- PSPH (phosphoserine phosphatase)
- PTGS1 (prostaglandin-endoperoxide synthase 1)
- RANBP3 (RAN binding protein 3)
- RBBP9 (RB binding protein 9, serine hydrolase)
- RECQL5 (RecQ like helicase 5)
- RIN3 (Ras and Rab interactor 3)
- RIOK3 (RIO kinase 3)
- RNF24 (ring finger protein 24)
- ROCK2 (Rho associated coiled-coil containing protein kinase 2)
- RPL37A (ribosomal protein L37a)
- RPS6KA2 (ribosomal protein S6 kinase A2)
- RRP1B (ribosomal RNA processing 1B)
- SEMA3F (semaphorin 3F)
- SIX1 (SIX homeobox 1)
- SLC20A2 (solute carrier family 20 member 2)
- SLC22A4 (solute carrier family 22 member 4)
- SLC7A11 (solute carrier family 7 member 11)
- SNAPC5 (small nuclear RNA activating complex polypeptide 5)
- SPACA9 (sperm acrosome associated 9)
- ST20 (suppressor of tumorigenicity 20)
- STRN (striatin)
- SUGP1 (SURP and G-patch domain containing 1)
- TBL1X (transducin beta like 1 X-linked)
- TM2D1 (TM2 domain containing 1)
- TRPC4AP (transient receptor potential cation channel subfamily C member 4 associated protein)
- TRPV1 (transient receptor potential cation channel subfamily V member 1)
- TTLL3 (tubulin tyrosine ligase like 3)
- TWF1 (twinfilin actin binding protein 1)
- VPS33A (VPS33A core subunit of CORVET and HOPS complexes)
- ZFTRAF1 (zinc finger TRAF-type and ring finger containing 1)
- ZNF227 (zinc finger protein 227)
- ZNF253 (zinc finger protein 253)
- ZNF322P1 (zinc finger protein 322 pseudogene 1)
- ZNF408 (zinc finger protein 408)
- ZNF573 (zinc finger protein 573)
- ZNF589 (zinc finger protein 589)
- ZNF79 (zinc finger protein 79)

Decreased expression (96):
A4GALT, ACADSB, ACTL8, ARMC6, ASPHD1, BCOR, BFSP1, BTBD2, C21orf91, C5AR2, CAPN15, CCDC25, CEBPA, CENPO, COQ6, CORT, CPPED1, CTDP1, DDX54, DIP2A, DMTN, DSE, DYRK4, EGFL7, EPN2,
FAN1, FOXC1, FOXD1, FOXRED2, GAB2, HDAC5, HOOK1, HOXC8, HPSE, INF2, IRF2BP1, ITGA3, KIAA0319L, KIAA0894, KLHL26, KRT15, LHPP, LIME1, LIN7B, LOC257152, LY6D, MAP9, MTSS2, NAG18, NPIPB15,
NT5DC3, PCDHB13, PIGH, PIGZ, PPP2R3B, PRRG2, PTPRU, PTTG3P, RAD54L2, RHOBTB2, RLN2, RNF25, RPRM, SAMD9, SCML2, SCN1B, SERPINA5, SLC24A3, SLC26A6, SLC9A2, SMARCAL1, SMPDL3B, STAG3, STIM1, STUB1,
TAB1, TCHH, TEAD3, TFAP4, TH, TIGD6, TMC5, TTC33, TUBA3D, TUT1, UBE2W, UBXN6, USP20, WDR91, XAB2, ZCWPW1, ZNF141, ZNF180, ZNF668, ZNF675, ZNF8

Set: 5151277-903
